Set: GSE125403 3 V 0 VENETOCLAX HUMAN
Species: Homo sapiens
Database: Enrichr library RummaGEO DrugPerturbations 2025
Study: GSE125403
Set type: genes differentially expressed after treatment with a drug or compound
Resource: https://rummageo.com/

Up-regulated or higher (253):
ABCC4, ADAT1, ADM2, AGA, AHCY, AKR1B1, ALDH1L2, ANAPC1, ANK2, AP2A2, APOL6, ASCC1, ASNS, ASS1, ATF4, ATIC, ATXN10, BASP1, BATF3, BCAT1, BEND6, C3orf80, CARS1, CARS2, CBX5,
CCDC71L, CCND2, CCNJ, CD48, CEBPG, CECR2, CEP120, CHAC1, CMSS1, CNDP2, CNOT6L, CNPY2, CSTA, DDIT4, DDX50, DENR, DERA, DIS3L, DNAJC10, DNM1, DPYSL3, ECPAS, EEF1B2, EEF1D, EEF1G,
EEF2, EIF2AK2, EIF2S3, EIF3C, EIF3D, EIF3F, EIF3L, EIF4B, EPB41L3, EPRS1, ERCC8, ETV5, FAF1, FAM216A, FBXL13, FERMT1, FYN, FZD4, GARRE1, GARS1, GDAP1, GLB1L2, GPT2, GRB10, GRID1,
GTF3A, HAX1, HDDC2, HDHD2, HEATR6, HERC5, HNRNPA1, IARS1, IFIT1, IFIT3, IFRD1, IL12RB1, IMPACT, IRF9, JAG1, JDP2, KCNG1, KCTD15, KDM7A, KSR1, LAMA4, LARS1, LETMD1, LOC102724560, LPO,
LRPPRC, LRRC8D, LYRM4, LZTS1, MARS1, MCCC1, MICAL1, MORN4, MRPS27, MTHFD1L, MTHFD2, MTIF2, MTRR, NAT10, NCOA7, NEMP2, NEXN, NFE2L1, NFKBIL1, NGRN, NIBAN1, NLRP12, NR3C1, NSA2, NSMAF,
OASL, OLA1, ORM1, OXCT1, PABPC1, PABPC4, PARP12, PARP3, PCDHB16, PCK2, PDCD2, PHB2, PHGDH, PHKA1, PKD1, PLD6, POLR1E, POLR3B, PPAN-P2RY11, PPM1E, PPM1M, PPP1R15A, PSAT1, PSPH, PTCD2,
PTDSS1, PTER, PTPN13, PUS1, PYGL, RBBP8, RPL11, RPL12, RPL13A, RPL14, RPL17-C18orf32, RPL19, RPL21, RPL22, RPL23, RPL23A, RPL26, RPL30, RPL36, RPL37, RPL4, RPL5, RPL6, RPL7, RPL7A,
RPL9, RPLP2, RPS12, RPS14, RPS18, RPS2, RPS23, RPS24, RPS3A, RPS4X, RPS4Y1, RPS6, RPS6KA2, RPSA, RSL24D1, RXYLT1, SARS1, SEC14L3, SEPHS1, SERINC5, SERPINH1, SETD7, SFXN4, SH2D4A, SLC1A4,
SLC1A5, SLC25A15, SLC25A37, SLC27A2, SLC31A1, SLC38A1, SLC39A9, SLC3A2, SLC43A1, SLC6A9, SLC7A11, SLC7A2, SLC7A5, SLC9B2, SNTB1, SOCS4, SSBP1, STC2, STK39, STX16, TAF15, TATDN3, TCEA3, TEX38, TFR2,
THG1L, TIMM44, TLN2, TMEM268, TMEM68, TSEN15, TTC19, TTC39B, TUBE1, TXN2, UBXN2B, ULBP1, USP40, VEGFA, VLDLR, VSIG2, VWA8, WDR12, XPO5, XPOT, YARS1, ZBED3, ZFAND1, ZNF277, ZNF33B,
ZNF516, ZNF521, ZNF783

Down-regulated or lower (201):
ECM1, PHTF2, OSBPL5, USP12, LPCAT3, BUB1B, PLCL2, HIPK1, FKBP5, RAB27A, VDAC3, DBI, SLCO4C1, TNKS2, NUDT19, BMP8B, STX19, DRAM1, SPTSSA, CD53, INAVA, KDM3B, TACC3, NREP, LRRC2,
CCDC117, CTNNA1, CHSY1, SH3GLB1, ATP6V1C1, CCNA1, LITAF, PDIA3, ACO1, SRP54, SHQ1, DHRS9, GNAQ, ARL6IP1, MRPL33, TJP3, CD300A, NFE2, ATP13A3, TMEM135, AIG1, SH3TC2, RASSF4, ZDHHC20, ARMCX3,
HEXIM1, SOAT2, DIRAS1, IQSEC1, PRRG4, EFCAB14, PTOV1, DDX3Y, INHBA, FADS2, BAHCC1, SREK1IP1, SH3D19, SIGLEC6, KCNK6, GGA2, MYLIP, SNRK, C18orf32, VCL, TMF1, PFKFB4, SMTN, CLPB, RAB1A,
HMGCS1, SPON2, ARPC5, PJA2, PRCP, TRIP10, AMY1C, F3, IGFBP4, TUBA1A, TPMT, GNPDA1, PLIN3, TREM1, FAM81B, MPO, SIMC1, ENPP2, RNF138, BHLHE40, ATL3, ADD1, OTULINL, ANTXR2, ACSL3,
PRC1, ATP8B3, PTPN12, ZNF395, DLGAP5, TDP1, RAB11FIP1, CALR, NDUFB4, INSIG1, LMBR1, RBMXL1, ACSL4, PTTG1, LMO7, CDKN3, RRAGD, CDC20, GLYAT, DEPDC1, S1PR3, DENND1B, GLUL, PDIA4, STARD4,
N4BP2L1, MKNK1, FAM32A, CCL1, TUBA4A, SHBG, SLC39A10, STK17B, CLTC, LDLR, NFIL3, HOMER3, ACSS2, CLINT1, EIF4E2, LRRC8C, MUSK, HSP90B1, FDPS, ARLN, PTPRJ, AFF1, TPX2, NETO2, COX7B2,
CCDC136, TMSB4X, C5orf15, SATB1, ROS1, TOR1A, PLAAT3, SUCNR1, DCAF6, RSPH1, LIN54, RAB7B, WDR26, AP1S3, SNX10, ATP11B, MANF, REL, GPC1, PPP1R9B, C6orf120, SLC25A1, MRPL44, FCHO2, SLFN11,
SPAG5, S100A10, GJC3, FDFT1, PDIA6, SLC25A24, SLC6A6, CLEC10A, EMP1, ABCA1, B3GNT5, GATA2, IQGAP1, ATP2B4, SIRPB1, ANLN, MAPK6, PSMC2, MILR1, PGM2, DENND4A, PAIP2, CCNB1, LRG1, SCD,
PNRC1
